XBP1 OE HUMAN GSE8562 CREEDSID GENE 87 DOWN
Homo sapiens, ChEA3 benchmark signatures

Content: genes that go down after a single transcription factor is knocked out, knocked down or overexpressed (GEO study)

Genes (264):
ABCA12, ABCC3, ACBD3, ACOT13, ADNP, AKIRIN1, AKR1C1, AKR1C2, ALDH5A1, ANKS1A, ANXA2, APOBEC3B, ARHGAP12, ARHGAP29, ARMCX1, ARMCX6, ASAP2, ATP8A2, ATP9A, ATXN1, AURKB, AZIN1, BAG2, BCR, BDH2,
BID, BMP7, BPTF, CA12, CADM1, CADPS2, CAP2, CD2AP, CDC45, CDKN1A, CEBPG, CEP170, CHD1, CHMP2B, CKAP4, CLSTN2, COIL, COL4A5, COPS3, CRABP1, CRABP2, CRISPLD2, CRK, CTSC, CYBA,
DBN1, DERL2, DNM1L, DNMBP, DRG1, DTL, DUS1L, DUSP4, E2F3, EFHD1, EFNB2, EGR3, EMC6, ENC1, ERBIN, ESF1, ETNK2, ETV5, FAM110B, FAM131A, FAM186A, FCHSD2, FGF13, FKBP11, FLII,
FN1, FN3KRP, FNBP1L, FOXK2, FUT8, FYCO1, G6PD, GAB2, GATA3, GFRA1, GID4, GMNN, GPR87, GPRC5A, GRB2, GSK3B, GSTT1, GTF2IP1, GTPBP2, HIF1A, HIP1, HIRA, HOMER2, HSD17B12, IER3IP1,
IGSF1, IL24, INTS6, ITGAE, JPT1, KIAA0232, KIAA0753, KIF3C, KIF5C, KLF6, KRT81, LGALS1, LGALSL, LIN7A, LINC00623, LMNB1, LPGAT1, LYRM2, LYRM4, MAFG, MAGED1, MAGED4B, MCM3AP-AS1, MDK, ME1,
MEA1, MED24, MEGF9, MEIS3P1, MEX3C, MFHAS1, MGP, MID1IP1, MMD, MPDZ, MRPL40, MTF2, MXRA7, MYH10, NAA15, NACC2, NARF, NAV2, NDEL1, NEMP1, NET1, NIPSNAP1, NLRP1, NME4, NR2F2,
NRIP1, NUAK1, NUP58, NUPR1, NXN, OSBPL8, OXR1, PAK1IP1, PALLD, PDGFRL, PDZK1, PDZRN3, PEMT, PFAS, PFKFB3, PHLDA2, PIK3R1, PIMREG, PIR, PITPNB, PLAAT3, PLAC1, PLEKHO1, PLOD2, PLSCR3,
PLXND1, PMEPA1, POMZP3, PPIG, PPP1R3C, PRKAR2B, PRPF40A, PRRC1, PRSS23, PTRH2, PUS7, PXDN, RAB31, RAB40B, RALA, RAP1GAP2, RAP2C, RASGRP1, RBBP8, RBM12, RFC4, RIT1, RND3, RPL26, RPRM,
SDF2L1, SEC14L1, SEPTIN2, SEPTIN9, SERPINA3, SETBP1, SH3BGRL, SIX1, SLC25A24, SLC30A1, SLC6A14, SMC3, SMURF2, SNAP29, SNRPC, SNRPD3, SOX3, SOX4, SOX9, SRPK1, ST3GAL5, STK26, STX8, SUCO, SUPT3H,
SUZ12, TAF11, TANC2, TBC1D16, TGFB2, TIAM1, TIMP2, TIPIN, TLCD3A, TM4SF1, TMSB10, TNFAIP8, TNFRSF21, TNPO1, TOP1, TTC3, TUG1, UFD1, UGDH, UGT1A10, UGT1A4, UQCR10, USP32, WDR45B, WSB2,
WWP1, YARS2, YTHDF1, ZMIZ1, ZMYND8, ZNF124, ZNF195, ZNF217, ZNF274, ZNF587, ZNF8, ZP3, ZSCAN16, ZSCAN18
